Set: Fostamatinib (disodium hexahydrate)_HT-29
Species: Homo sapiens
Database: Harmonizome dataset Tahoe Therapeutics Tahoe 100M Perturbation Atlas
Description: Fostamatinib (disodium hexahydrate) perturbation in HT-29 cell line (Tahoe Therapeutics)
Set type: drug perturbation
Association: gene-drug perturbation associations by differential expression of gene following drug perturbation
Measurement: gene expression by RNA-seq

Increased expression (100):
- P4HA1 (prolyl 4-hydroxylase subunit alpha 1)
- PTMA (prothymosin alpha)
- FAM13A (family with sequence similarity 13 member A)
- B2M (beta-2-microglobulin)
- NDRG1 (N-myc downstream regulated 1)
- TAF15 (TATA-box binding protein associated factor 15)
- PLOD2 (procollagen-lysine,2-oxoglutarate 5-dioxygenase 2)
- RPL21 (ribosomal protein L21)
- RPS12 (ribosomal protein S12)
- MXI1 (MAX interactor 1, dimerization protein)
- TOP2A (DNA topoisomerase II alpha)
- RPS3 (ribosomal protein S3)
- CDK19 (cyclin dependent kinase 19)
- POTEF (POTE ankyrin domain family member F)
- ZNF292 (zinc finger protein 292)
- SETD5 (SET domain containing 5)
- KMT2E (lysine methyltransferase 2E (inactive))
- RPS2 (ribosomal protein S2)
- RPL37A (ribosomal protein L37a)
- ELF3 (E74 like ETS transcription factor 3)
- TMEM165 (transmembrane protein 165)
- CCNY (cyclin Y)
- HELZ (helicase with zinc finger)
- ZMYM2 (zinc finger MYM-type containing 2)
- GOLGA4 (golgin A4)
- FNIP1 (folliculin interacting protein 1)
- CCNL1 (cyclin L1)
- P4HB (prolyl 4-hydroxylase subunit beta)
- TNS1 (tensin 1)
- UACA (uveal autoantigen with coiled-coil domains and ankyrin repeats)
- CREBRF (CREB3 regulatory factor)
- PNISR (PNN interacting serine and arginine rich protein)
- KTN1 (kinectin 1)
- HDGF (heparin binding growth factor)
- RPS6 (ribosomal protein S6)
- PTBP3 (polypyrimidine tract binding protein 3)
- UBA6 (ubiquitin like modifier activating enzyme 6)
- LUC7L3 (LUC7 like 3 pre-mRNA splicing factor)
- ERRFI1 (ERBB receptor feedback inhibitor 1)
- RPL3 (ribosomal protein L3)
- DSTN (destrin, actin depolymerizing factor)
- SRRM1 (serine and arginine repetitive matrix 1)
- SRSF4 (serine and arginine rich splicing factor 4)
- GOLPH3 (golgi phosphoprotein 3)
- ACBD3 (acyl-CoA binding domain containing 3)
- POFUT4 (protein O-fucosyltransferase 4)
- VEGFA (vascular endothelial growth factor A)
- TM9SF2 (transmembrane 9 superfamily member 2)
- BNIP3L (BCL2 interacting protein 3 like)
- NPM1 (nucleophosmin 1)
- RICTOR (RPTOR independent companion of MTOR complex 2)
- GBE1 (1,4-alpha-glucan branching enzyme 1)
- LGR4 (leucine rich repeat containing G protein-coupled receptor 4)
- USP24 (ubiquitin specific peptidase 24)
- BAZ2A (bromodomain adjacent to zinc finger domain 2A)
- PFKP (phosphofructokinase, platelet)
- ZFP36L1 (ZFP36 like 1 zinc finger CCCH-type)
- BCLAF1 (BCL2 associated transcription factor 1)
- VIM (vimentin)
- CTTN (cortactin)
- TMF1 (TATA element modulatory factor 1)
- RNF145 (ring finger protein 145)
- NCKAP1 (NCK associated protein 1)
- UBN2 (ubinuclein 2)
- UBR2 (ubiquitin protein ligase E3 component n-recognin 2)
- SMC4 (structural maintenance of chromosomes 4)
- PNN (pinin, desmosome associated protein)
- SQLE (squalene epoxidase)
- CDKN2A (cyclin dependent kinase inhibitor 2A)
- KIF16B (kinesin family member 16B)
- SKIC3 (SKI3 subunit of superkiller complex)
- FBXO42 (F-box protein 42)
- PGK1 (phosphoglycerate kinase 1)
- H1-4 (H1.4 linker histone, cluster member)
- PTEN (phosphatase and tensin homolog)
- MTHFD2 (methylenetetrahydrofolate dehydrogenase (NADP+ dependent) 2, methenyltetrahydrofolate cyclohydrolase)
- PHC3 (polyhomeotic homolog 3)
- UGCG (UDP-glucose ceramide glucosyltransferase)
- SLC6A8 (solute carrier family 6 member 8)
- WASL (WASP like actin nucleation promoting factor)
- EIF5B (eukaryotic translation initiation factor 5B)
- RNF149 (ring finger protein 149)
- RBM26 (RNA binding motif protein 26)
- ATP1B1 (ATPase Na+/K+ transporting subunit beta 1)
- BRD4 (bromodomain containing 4)
- HLA-A (major histocompatibility complex, class I, A)
- CEP57 (centrosomal protein 57)
- RPLP2 (ribosomal protein lateral stalk subunit P2)
- ARPC3 (actin related protein 2/3 complex subunit 3)
- FAM193A (family with sequence similarity 193 member A)
- PGM3 (phosphoglucomutase 3)
- SRP54 (signal recognition particle 54)
- RO60 (Ro60, Y RNA binding protein)
- RPL9 (ribosomal protein L9)
- RPL7A (ribosomal protein L7a)
- RNASE1 (ribonuclease A family member 1, pancreatic)
- INSIG2 (insulin induced gene 2)
- MKI67 (marker of proliferation Ki-67)
- EREG (epiregulin)
- AKAP12 (A-kinase anchoring protein 12)

Decreased expression (100):
- TXNRD1 (thioredoxin reductase 1)
- HSPA5 (heat shock protein family A (Hsp70) member 5)
- EXT1 (exostosin glycosyltransferase 1)
- CD55 (CD55 molecule (Cromer blood group))
- TPT1 (tumor protein, translationally-controlled 1)
- TJP1 (tight junction protein 1)
- ACTN4 (actinin alpha 4)
- LMO7 (LIM domain 7)
- RAD21 (RAD21 cohesin complex component)
- MYO1E (myosin IE)
- AHNAK (AHNAK nucleoprotein)
- TMSB10 (thymosin beta 10)
- SLC45A4 (solute carrier family 45 member 4)
- KRT20 (keratin 20)
- LOC112694756 (uncharaterized LOC112694756)
- SMAD3 (SMAD family member 3)
- TNFRSF21 (TNF receptor superfamily member 21)
- RPL23 (ribosomal protein L23)
- ST3GAL1 (ST3 beta-galactoside alpha-2,3-sialyltransferase 1)
- SLC7A11 (solute carrier family 7 member 11)
- RAB7A (RAB7A, member RAS oncogene family)
- SLC12A2 (solute carrier family 12 member 2)
- EPS8 (EGFR pathway substrate 8, signaling adaptor)
- EIF3H (eukaryotic translation initiation factor 3 subunit H)
- VCL (vinculin)
- ANXA2 (annexin A2)
- STK24 (serine/threonine kinase 24)
- DDX5 (DEAD-box helicase 5)
- EZR (ezrin)
- GMDS (GDP-mannose 4,6-dehydratase)
- UBC (ubiquitin C)
- HDLBP (high density lipoprotein binding protein)
- EGR1 (early growth response 1)
- TRIB1 (tribbles pseudokinase 1)
- HNRNPA2B1 (heterogeneous nuclear ribonucleoprotein A2/B1)
- CYP3A5 (cytochrome P450 family 3 subfamily A member 5)
- TRAPPC9 (trafficking protein particle complex subunit 9)
- LDHA (lactate dehydrogenase A)
- SQSTM1 (sequestosome 1)
- SLC7A1 (solute carrier family 7 member 1)
- NF1 (neurofibromin 1)
- WWC1 (WW and C2 domain containing 1)
- IMMP2L (inner mitochondrial membrane peptidase subunit 2)
- CTNNA1 (catenin alpha 1)
- FNDC3B (fibronectin type III domain containing 3B)
- TRPS1 (transcriptional repressor GATA binding 1)
- RPS24 (ribosomal protein S24)
- ARF1 (ARF GTPase 1)
- ABTB2 (ankyrin repeat and BTB domain containing 2)
- ARIH1 (ariadne RBR E3 ubiquitin protein ligase 1)
- ZSWIM6 (zinc finger SWIM-type containing 6)
- SDCBP (syndecan binding protein)
- RTN3 (reticulon 3)
- CANX (calnexin)
- SAMD12 (sterile alpha motif domain containing 12)
- PARP4 (poly(ADP-ribose) polymerase family member 4)
- PDZD8 (PDZ domain containing 8)
- RPLP1 (ribosomal protein lateral stalk subunit P1)
- JUN (Jun proto-oncogene, AP-1 transcription factor subunit)
- ITPKC (inositol-trisphosphate 3-kinase C)
- GCLC (glutamate-cysteine ligase catalytic subunit)
- LAMA4 (laminin subunit alpha 4)
- IARS1 (isoleucyl-tRNA synthetase 1)
- RHEB (Ras homolog, mTORC1 binding)
- PDIA4 (protein disulfide isomerase family A member 4)
- SCD (stearoyl-CoA desaturase)
- RRBP1 (ribosome binding protein 1)
- AGO2 (argonaute RISC catalytic component 2)
- SDC4 (syndecan 4)
- ADARB1 (adenosine deaminase RNA specific B1)
- MYH14 (myosin heavy chain 14)
- EEF2 (eukaryotic translation elongation factor 2)
- POF1B (POF1B actin binding protein)
- BTBD9 (BTB domain containing 9)
- RBM39 (RNA binding motif protein 39)
- BAIAP2L1 (BAR/IMD domain containing adaptor protein 2 like 1)
- NECTIN2 (nectin cell adhesion molecule 2)
- GAREM1 (GRB2 associated regulator of MAPK1 subtype 1)
- PDIA3 (protein disulfide isomerase family A member 3)
- RPL35A (ribosomal protein L35a)
- GFPT1 (glutamine--fructose-6-phosphate transaminase 1)
- MORF4L2 (mortality factor 4 like 2)
- HMGB1 (high mobility group box 1)
- SGMS2 (sphingomyelin synthase 2)
- RHPN2 (rhophilin Rho GTPase binding protein 2)
- DST (dystonin)
- HSPD1 (heat shock protein family D (Hsp60) member 1)
- ARHGAP32 (Rho GTPase activating protein 32)
- USP9X (ubiquitin specific peptidase 9 X-linked)
- TBL1XR1 (TBL1X/Y related 1)
- HSP90AB1 (heat shock protein 90 alpha family class B member 1)
- CCSER1 (coiled-coil serine rich protein 1)
- GNB1 (G protein subunit beta 1)
- GAPDH (glyceraldehyde-3-phosphate dehydrogenase)
- KDM3A (lysine demethylase 3A)
- ZBTB20 (zinc finger and BTB domain containing 20)
- TUFT1 (tuftelin 1)
- LASP1 (LIM and SH3 protein 1)
- LRRFIP1 (LRR binding FLII interacting protein 1)
- PATJ (PATJ crumbs cell polarity complex component)
